Organism: Homo sapiens
Source: CM4AI KOLF21J CRISPRi Gene Perturbation Atlas, Harmonizome

Up-regulated genes (204):
CFHR3, NCDN, ATOH8, COL1A2, EFNA4, GNLY, CST4, PLGLB1, LONRF3, TPSD1, NEUROD1, CHAT, CCDC83, RTL5, C11orf16, RBM3, ARHGEF15, MAGEA6, LGALS2, CTSO, PGM1, OR52N4, ZNF648, CPLX3, PCDHB9,
CCDC116, LAIR2, FAM180A, EFCAB9, GGT6, MNX1, FBLIM1, OR52D1, NNAT, RPL29, MYDGF, PXT1, SLC18A3, PCDHB8, FOLR1, MUC6, ATAD3B, RAD9B, MINAR2, RHEX, KCNA6, GCOM1, SPINK8, OR2AG2, ASCL3,
ADAM8, TMEM156, OMA1, GDF9, TRPM1, DEFB134, HES3, NAPSA, ALDH1L1, UBE2F, S100A14, PIWIL3, WBP11, ABCA8, AQP6, ZNF804A, RAET1E, ASIC3, KIAA1755, CCDC198, DQX1, PTGER3, LILRB3, SPMAP1, NPIPA9,
AGAP2, PSMB1, CD69, SEC14L3, PDCL2, RRAD, CFAP45, SUN3, P2RY2, OR10A4, LOC124903233, BTBD16, NHLRC4, NWD1, ALOX12B, ZNF526, PCDHB12, TAX1BP1, EBF4, CYP3A43, CASP4, GCGR, SLC35G5, H3-7, EPHB3,
TBC1D21, ZNF132, PKD1L1, C20orf96, SNU13, ELOA2, TET1, HOATZ, OR56B4, SFTA2, IL12RB1, OOSP3, EMC10, DYNLT4, ABCA4, TLR6, CPA2, OR13G1, NEK3, IL12A, COL18A1, PSG8, DIO3, SNRPF, CAT,
OR2B6, STARD13, KMT2A, AKR1D1, ERICH6, THPO, HEATR6, GKAP1, OR10AG1, SPI1, TNFSF15, NUP160, STMN4, TOPAZ1, ABCA10, IL21R, B3GNT5, ERICH6B, RDH8, ITGA8, HS3ST6, NRSN2, RAB33A, LOC124906010, KCNE1,
HEATR9, PSKH2, C20orf204, AMN, H3C3, MRPS33, TET2, ZNF451, PLEKHJ1, ACO1, EXOC3L1, ZAR1L, PENK, TREM2, FGF10, SERPINA5, RHOXF2, TAF9B, TRHDE, CIMAP1D, CHRFAM7A, RAET1G, TMIE, HLF, FAM178B,
DUOXA1, AMPD1, SHFL, WFDC8, LAPTM5, PROP1, TMPRSS15, CDIP1, CD5, PTGER2, SRGAP2, ECM1, LBX2, PPP1R14D, CDH19, SLC23A3, GPR149, FAM221B, KL, ZNF575, ZNF208, MSX1, MYOM2, SLC18A1, DSG1,
LOC122539214, BARHL1, GNS, SLC26A9

Silenced gene: ENOPH1
